Organism: Homo sapiens
Source: Harmonizome dataset Carcinogenome Chemical Perturbation Carcinogenicity Signatures
Set type: small molecule perturbation
Association: gene-small molecule perturbation associations by differential expression of gene following small molecule perturbation
Measurement: gene expression by L1000 assay

Increased expression (11):
- ANO10 (anoctamin 10)
- ACAA1 (acetyl-CoA acyltransferase 1)
- HBA1 (hemoglobin subunit alpha 1)
- CCP110 (centriolar coiled-coil protein 110)
- STIMATE (STIM activating enhancer)
- CXCL2 (C-X-C motif chemokine ligand 2)
- SNAP25 (synaptosome associated protein 25)
- PTPRK (protein tyrosine phosphatase receptor type K)
- WIF1 (Wnt inhibitory factor 1)
- SH3BP5 (SH3 domain binding protein 5)
- AGL (amylo-alpha-1,6-glucosidase and 4-alpha-glucanotransferase)

Decreased expression (10):
STXBP2 PPP2R5E HSPA8 GRWD1 CDC20 UGT2A3 ETFB VAT1 TIPARP CIAPIN1

Gene list: CRCGN016_MCF10A.TP53.M_24H:F16
BRD-K88965984 100.97 um perturbation at 24 h in MCF10A.TP53.M (Carcinogenome)
